Set: Lomustine-4.2 mg/kg in Corn Oil-Rat-Liver-5d
Species: Rattus norvegicus
Database: Enrichr library DrugMatrix
Set type: genes differentially expressed in rat or human cells and tissues after a compound
Resource: https://ntp.niehs.nih.gov/drugmatrix/

Up-regulated or higher (325):
Scp2, Cfi, Lars1, Yars1, Timm10, LOC366772, Nsun2, Mrps35, Psmb10, Taldo1, Rnf5, Rpl10, Plg, Hrg, Tars1, Puf60, Fbxo9, Mrpl41, Pigr, C4bpa, Ubl4a, Lamtor2, Nipsnap1, Cuta, Osgin1,
Echs1, Cmbl, Psma2, Selenbp1, Gdi2, Btf3, CES5, Psmd2, Rnf128, Mgmt, Hsbp1, Chac1, Clic2, Gars1, Mgst1, Aldh6a1, Eif2s1, Inpp5f, C2, Septin2, Nob1, Sdf2l1, Mrpl32, Pfkfb1, Upb1,
Ssna1, Emc3, Entrep1, Cd63, Apcs, Plekha1, Cyb5a, Bsg, Ctdsp1, Trir, Proc, Rnase4, Ndufs7, Copz1, Anapc5, Gstm1, Gsta3, Guk1, Gchfr, Ndufb11, Mtarc1, Col6a3, Hacl1, Serpind1, Psme1, Gabarap,
Cdh1, Nit2, Tmem256, Iars1, Yipf1, Ndufs2, Rps15, Pold4, Kmt2b, Sparc, Iah1, Fabp7, Rab11a, Psma6, Gch1, Cavin3, Cmpk1, Popdc2, Rrbp1, Rab29, Nipsnap3a, Eif2s2, Psmb7, Ephx1, Rbbp7,
Cox19, Pnrc2, Sar1b, Dgat2, Mrps16, Psma4, Plbd2, Dram2, Trappc6a, Ethe1, Farsb, Ncln, Vps29, Rps3a, Eef1b2, Slc6a13, Mrfap1, Tmem223, Cox14, Smad5, Ppp2r1b, Mif, Churc1, Araf, Eci3,
Bzw1, Nqo1, C5h1orf50, Nupr1, RGD1561181, Wdr83os, Slc3a2, Abhd14b, Pemt, Timm13, Higd2a, Cth, Oxa1l, Fth1, Lgals8, Azgp1, Acad8, Rraga, Asgr1, Sec11a, Pklr, Mrpl17, Abcb11, Sert1, Isyna1,
Smim14, Mag, Pabir1, Park7, Sc5d, Cnn3, Rps11, Bri3, Ang, Dio1, Prdx1, Rpl18, Grhpr, Cstb, Itih3, Slc27a2, Tmem126a, Adi1, Sars1, Ces1c, LOC120101643, Cisd1, Apoa1, Sigmar1, Slc25a30,
Aox1, Cope, Mat1a, Rpl12, Selenop, Hprt1, Cyp51, Tagln, Rps6, Wbp2, Hcfc1r1, Gclm, Inpp5b, Retsat, Ypel3, Tmem53, Itih4, Nrbp2, Serpina7, Vkorc1, Wsb2, Ndufb8, Eif4ebp1, Cars1, Cd1d1,
Pole4, Psmd6, Cldn3, Dmgdh, Masp2, Abhd2, Mrpl9, Uqcrc2, Ndufa5, Igfbp2, Urah, Slc19a2, Akr7a3, Prkd3, Vegfa, Prelid1, Slco2b1, Fgb, Ppm1a, Hmgn1, Tarbp2, HSD3B, Tmem205, Spcs3, Vdac3,
Jagn1, Plpp2, Serpina3c, Rpl23, Rps20, Fkbp1a, Amacr, Plau, Galnt2, Tmbim6, Tmem176a, Asgr2, Cyp4f6, Adamtsl4, Apoc1, Crym, Sephs2, Pxmp2, Rida, Mdh2, Hsd17b2, Nme3, Ca3, Crot, Cops9,
Mtr, Slc66a2, Slc22a1, Rps17, Psph, Mrpl53, Ehhadh, Polr2i, Id3, Snapin, Mst1, Rarres2, Herpud1, Commd5, Etf1, Macrod1, Sult1e1, G0s2, Timm17b, Mfge8, Psma1, Pecr, Glyatl2, Mrps9, Pon1,
Gsap, Mbl1, Cyp3a18, Rnls, Decr1, Trappc1, Serpina3m, Imp3, Stard10, Marchf6, Dhrs1, Nlrp6, Ccs, Akr1a1, Kdelr1, Trappc5, Use1, Gamt, LOC679725, Tpt1, C1qbp, Acaa2, Psat1, A2m, Fetub,
Rad23b, Npm1, Baat, Slc10a1, Dctpp1, Mrps18b, Cela1, Trim28, Rps19, Zfand6, Cd302, Fmo1, Immt, Fkbp11, Psmd3, Vrk3, Cideb, Apoe, Stmp1, Gemin6, Rnf114, Nnt, Rpl39, Rps10

Down-regulated or lower (275):
Abcc6, Abi1, Acadl, Acadm, Acads, Acadvl, Acly, Acox2, Acp2, Acsl1, Acta2, Actl6a, Acy1, Adamts1, Adh1c, Adipor2, Adora3, Adra2b, Adtrp, Ahcy, Akr1c14, Akr1d1, Alas2, Alb, Aldh3a2,
Ankrd13c, Anxa1, Apoa5, Arap1, As3mt, Asic3, Aspg, Tat, Atf3, Atp5f1a, Atp5mc3, Avpr1a, Babam2, Bckdhb, Bkgd, Bmal1, Btg2, C13h1orf115, C17h6orf62-ps1, C18h18orf32, C1qa, C3, C4bpb, C9, Ccl6,
Cd14, Cdc50a, Cdh17, Ces1e, Cisd3, Clpx, Comt, Cops4, Cp, Cpb2, Cpq, Cpt1a, Creld2, Crem, Csde1, Csrp1, Cul3, Cxcl12, Cycs, Cyp1a2, Cyp2a2, Cyp2c11, Cyp2c22, Cyp2c6, Cyp2f4,
Cyp3a23-3a1, Cyp7a1, Dapk1, Ddc, Dnajc15, Dnase1l3, Uox, Dnpep, Dpyd, Dpys, Dstn, Dusp2, Egfr, Eif4a1, Eif5b-ps1, Emc10, Enpep, Ephx2, Erlin1, Esd, Fabp1, Fah, Fasn, Fbxw5, Fcna,
Foxa2, G6pc1, Gadd45a, Gbe1, Gck, Gda, Ghdc, Glod5, Glul, Gnmt, Got2, Gsta2, Gstt3, Haao, Hacd2, Hadh, Hal, Hao2, Havcr1, Hibadh, Hmga2, Hmgb2, Hmgcr, Hmgcs1, Hnrnpk,
Hnrnpm, Hoga1, Hp, Hsd17b10, Hsd17b6, Hspa5, Hspa8, Hspb3, Hspb8, Hspe1, Icam1, Ier2, Inhbe, Insig2, Katnbl1, Kcna2, Kctd6, Kdelr2, Klc4, Klf9, Pnp, Lcat, Ldha, Ldhal1, LOC100125365,
LOC685548, Lypla1, Lyz2, Maob, Map2k5, Mfsd2a, Mmp2, Mpnd, Mrpl15, Mrpl28, Mrps5, Msmo1, Mtarc2, Mvd, Mxd4, Myd88, Nae1, Napa, Ndufb5, Ndufv2, Nedd8, Nfib, Nherf1, Nlgn2, Nr1h3,
Nrep, Nsdhl, Ola1, Orm1, Otc, P4hb, Pah, Pccb, Pck1, Pcyt2, Pdia3, Pdia4, Peli1, Perp, Pgap6, Pgk1, Pgrmc1, Pgrmc2, Pitpnb, Plac8, Plekhb1, Plk2, Plpp3, Pmvk, Pnrc1,
Prdx2, Prg2, Prodh1, Prodh2, Prph, Psma5, Psmb4, Psmc2, Psme4, Psmg1, Pts, Pttg1ip, Rai14, Rbis, Rbm25l1, Rbm8a, Rbp1, RGD1565157, Rpl32, Rpl6, Rpp14, Rps8, Rrp7a, Rtcb, S100a9,
Samm50, Scn4a, Sdhb, Sds, Serf2, Serp1, Serpina10, Serpini2, Shmt2, Slc22a7, Slc25a25, Slc38a3, Sptbn1, Sqor, Srd5a1, Srsf5, Stac3, Sult1a1, SULT1C1, Sult2a1, Sumo3, Swi5, Sypl1, Tcp1, Tfrc,
Tln2, Tm9sf2, Tmcc2, Tmed7, Tmed9, Tmem97, Trnt1, Tsc22d1, Tsku, Tst, Ttc13, Tubb4b, Ubl3, Ugdh, Ugp2, Ugt2b15, Urod, Usp2, Vps25, Vps51, Vtn, Xpo7, Ywhah, Zfp36, Zfp36l1
